# terguride-5400

Organism: Homo sapiens
Source: Harmonizome dataset CMAP Signatures of Differentially Expressed Genes for Small Molecules
Set type: small molecule perturbation
Association: gene-small molecule associations by differential expression of gene following small molecule perturbation
Measurement: gene expression by microarray

Increased expression (98):
- ADAM8 (ADAM metallopeptidase domain 8)
- AHI1 (Abelson helper integration site 1)
- AK1 (adenylate kinase 1)
- AKR1B1 (aldo-keto reductase family 1 member B)
- APOL6 (apolipoprotein L6)
- ARHGEF10 (Rho guanine nucleotide exchange factor 10)
- ARHGEF4 (Rho guanine nucleotide exchange factor 4)
- BGN (biglycan)
- CBFA2T2 (CBFA2/RUNX1 partner transcriptional co-repressor 2)
- CD80 (CD80 molecule)
- CD83 (CD83 molecule)
- CDON (cell adhesion associated, oncogene regulated)
- CEACAM1 (CEA cell adhesion molecule 1)
- CEBPE (CCAAT enhancer binding protein epsilon)
- CEP164 (centrosomal protein 164)
- CGA (glycoprotein hormones, alpha polypeptide)
- CHRNB2 (cholinergic receptor nicotinic beta 2 subunit)
- CNTFR (ciliary neurotrophic factor receptor)
- COL9A3 (collagen type IX alpha 3 chain)
- COX6A2 (cytochrome c oxidase subunit 6A2)
- CREBZF (CREB/ATF bZIP transcription factor)
- CYP17A1 (cytochrome P450 family 17 subfamily A member 1)
- CYP27A1 (cytochrome P450 family 27 subfamily A member 1)
- CYP2A6 (cytochrome P450 family 2 subfamily A member 6)
- CYP2C9 (cytochrome P450 family 2 subfamily C member 9)
- CYP2W1 (cytochrome P450 family 2 subfamily W member 1)
- DAPK2 (death associated protein kinase 2)
- DDX28 (DEAD-box helicase 28)
- DHODH (dihydroorotate dehydrogenase (quinone))
- DOCK3 (dedicator of cytokinesis 3)
- EFNB3 (ephrin B3)
- EHBP1L1 (EH domain binding protein 1 like 1)
- EPOR (erythropoietin receptor)
- EXT1 (exostosin glycosyltransferase 1)
- FBXL7 (F-box and leucine rich repeat protein 7)
- FGB (fibrinogen beta chain)
- FN1 (fibronectin 1)
- GABBR1 (gamma-aminobutyric acid type B receptor subunit 1)
- GEM (GTP binding protein overexpressed in skeletal muscle)
- GJA4 (gap junction protein alpha 4)
- GPNMB (glycoprotein nmb)
- GPR137 (G protein-coupled receptor 137)
- GSAP (gamma-secretase activating protein)
- HCFC1 (host cell factor C1)
- HGD (homogentisate 1,2-dioxygenase)
- HIPK3 (homeodomain interacting protein kinase 3)
- HPX (hemopexin)
- IFNW1 (interferon omega 1)
- IGFBP5 (insulin like growth factor binding protein 5)
- IMPG2 (interphotoreceptor matrix proteoglycan 2)
- INHBE (inhibin subunit beta E)
- ITPR1 (inositol 1,4,5-trisphosphate receptor type 1)
- ITPR2 (inositol 1,4,5-trisphosphate receptor type 2)
- KIR2DL1 (killer cell immunoglobulin like receptor, two Ig domains and long cytoplasmic tail 1)
- LDLR (low density lipoprotein receptor)
- LIN7B (lin-7 cell polarity scaffold B)
- MAFF (MAF bZIP transcription factor F)
- MAOB (monoamine oxidase B)
- MAP2K5 (mitogen-activated protein kinase kinase 5)
- MEGF6 (multiple EGF like domains 6)
- MMP14 (matrix metallopeptidase 14)
- MMP24 (matrix metallopeptidase 24)
- MYL4 (myosin light chain 4)
- N4BP2L2-IT2 (N4BPL2 intronic transcript 2)
- NEUROD1 (neuronal differentiation 1)
- NKX6-1 (NK6 homeobox 1)
- NMT1 (N-myristoyltransferase 1)
- NPFF (neuropeptide FF-amide peptide precursor)
- OCLM
- OGDHL (oxoglutarate dehydrogenase L)
- OPCML (opioid binding protein/cell adhesion molecule like)
- OR1D2 (olfactory receptor family 1 subfamily D member 2)
- PGAP4 (post-GPI attachment to proteins GalNAc transferase 4)
- PLA2G6 (phospholipase A2 group VI)
- PLAC1 (placenta associated 1)
- PLEKHO2 (pleckstrin homology domain containing O2)
- PML (PML nuclear body scaffold)
- POLM (DNA polymerase mu)
- PRB4 (proline rich protein BstNI subfamily 4)
- RBM12B-AS1 (RBM12B antisense RNA 1)
- RPL23AP53 (ribosomal protein L23a pseudogene 53)
- RUNX1 (RUNX family transcription factor 1)
- SERPINB8 (serpin family B member 8)
- SLC7A7 (solute carrier family 7 member 7)
- SYN2 (synapsin II)
- SYT5 (synaptotagmin 5)
- TCP10L3 (t-complex 10 like 3 (pseudogene))
- TCP11L1 (t-complex 11 like 1)
- THRA (thyroid hormone receptor alpha)
- TMC6 (transmembrane channel like 6)
- TP53I11 (tumor protein p53 inducible protein 11)
- TTC9 (tetratricopeptide repeat domain 9)
- USB1 (U6 snRNA biogenesis phosphodiesterase 1)
- WDFY3 (WD repeat and FYVE domain containing 3)
- WHRN (whirlin)
- WIZ (WIZ zinc finger)
- ZNF280A (zinc finger protein 280A)
- ZNF41 (zinc finger protein 41)

Decreased expression (99):
- ACVR2B (activin A receptor type 2B)
- AHCYL2 (adenosylhomocysteinase like 2)
- AHDC1 (AT-hook DNA binding motif containing 1)
- ALG12 (ALG12 alpha-1,6-mannosyltransferase)
- ANXA1 (annexin A1)
- APOLD1 (apolipoprotein L domain containing 1)
- ARID3B (AT-rich interaction domain 3B)
- ASPHD1 (aspartate beta-hydroxylase domain containing 1)
- ATF7IP2 (activating transcription factor 7 interacting protein 2)
- ATP8B2 (ATPase phospholipid transporting 8B2)
- B3GNT3 (UDP-GlcNAc:betaGal beta-1,3-N-acetylglucosaminyltransferase 3)
- B4GALT2 (beta-1,4-galactosyltransferase 2)
- BST2 (bone marrow stromal cell antigen 2)
- C19orf73 (chromosome 19 open reading frame 73)
- CCDC186 (coiled-coil domain containing 186)
- CHKB (choline kinase beta)
- CHRM3 (cholinergic receptor muscarinic 3)
- CIDEC (cell death inducing DFFA like effector c)
- CLIC2 (CLIC family member 2)
- CLSTN2 (calsyntenin 2)
- CPPED1 (calcineurin like phosphoesterase domain containing 1)
- CTAGE9 (CTAGE family member 9)
- CUEDC1 (CUE domain containing 1)
- CUZD1 (CUB and zona pellucida like domains 1)
- CYP4F11 (cytochrome P450 family 4 subfamily F member 11)
- DAPP1 (dual adaptor of phosphotyrosine and 3-phosphoinositides 1)
- DGAT1 (diacylglycerol O-acyltransferase 1)
- DNMT3A (DNA methyltransferase 3 alpha)
- EFNA3 (ephrin A3)
- F2R (coagulation factor II thrombin receptor)
- FOXRED2 (FAD dependent oxidoreductase domain containing 2)
- FRK (fyn related Src family tyrosine kinase)
- GAMT (guanidinoacetate N-methyltransferase)
- GBF1 (golgi brefeldin A resistant guanine nucleotide exchange factor 1)
- GCNT2 (glucosaminyl (N-acetyl) transferase 2 (I blood group))
- GDAP1 (ganglioside induced differentiation associated protein 1)
- GNL1 (G protein nucleolar 1)
- H1-3 (H1.3 linker histone, cluster member)
- HOXC10 (homeobox C10)
- IFT70A (intraflagellar transport 70A)
- INO80D (INO80 complex subunit D)
- INPP5J (inositol polyphosphate-5-phosphatase J)
- IPO8 (importin 8)
- IRF1 (interferon regulatory factor 1)
- IRF9 (interferon regulatory factor 9)
- ITGA3 (integrin subunit alpha 3)
- ITPKB (inositol-trisphosphate 3-kinase B)
- KCNN4 (potassium calcium-activated channel subfamily N member 4)
- KLF7 (KLF transcription factor 7)
- KLK5 (kallikrein related peptidase 5)
- LIN7A (lin-7 cell polarity scaffold A)
- LRP2 (LDL receptor related protein 2)
- LRRC20 (leucine rich repeat containing 20)
- LYRM9 (LYR motif containing 9)
- LZTR1 (leucine zipper like post translational regulator 1)
- MBNL3 (muscleblind like splicing regulator 3)
- MBTD1 (mbt domain containing 1)
- METTL16 (methyltransferase 16, RNA N6-adenosine)
- MSANTD2 (Myb/SANT DNA binding domain containing 2)
- MTERF4 (mitochondrial transcription termination factor 4)
- NAA80 (N-alpha-acetyltransferase 80, NatH catalytic subunit)
- NFE2L3 (NFE2 like bZIP transcription factor 3)
- NFKBIL1 (NFKB inhibitor like 1)
- NOL10 (nucleolar protein 10)
- PAIP2B (poly(A) binding protein interacting protein 2B)
- PGR (progesterone receptor)
- PRODH (proline dehydrogenase 1)
- PROS1 (protein S)
- PYCR3 (pyrroline-5-carboxylate reductase 3)
- RAB3IL1 (RAB3A interacting protein like 1)
- RALGPS2 (Ral GEF with PH domain and SH3 binding motif 2)
- RPL23AP32 (ribosomal protein L23a pseudogene 32)
- S100A9 (S100 calcium binding protein A9)
- SAYSD1 (SAYSVFN motif domain containing 1)
- SCN1B (sodium voltage-gated channel beta subunit 1)
- SERPINA5 (serpin family A member 5)
- SLC35C1 (solute carrier family 35 member C1)
- SLC8B1 (solute carrier family 8 member B1)
- SLC9A2 (solute carrier family 9 member A2)
- SMIM14 (small integral membrane protein 14)
- SPINK5 (serine peptidase inhibitor Kazal type 5)
- STRN (striatin)
- TAB1 (TGF-beta activated kinase 1 (MAP3K7) binding protein 1)
- TAOK1 (TAO kinase 1)
- TBC1D19 (TBC1 domain family member 19)
- TET3 (tet methylcytosine dioxygenase 3)
- TGFBI (transforming growth factor beta induced)
- TMEM183A (transmembrane protein 183A)
- TRAIP (TRAF interacting protein)
- TRAPPC14 (trafficking protein particle complex subunit 14)
- TTC33 (tetratricopeptide repeat domain 33)
- TTLL1 (TTL family tubulin polyglutamylase complex subunit L1)
- UBQLN4 (ubiquilin 4)
- VASH2 (vasohibin 2)
- WFDC2 (WAP four-disulfide core domain 2)
- XRCC3 (X-ray repair cross complementing 3)
- ZNF408 (zinc finger protein 408)
- ZNF639 (zinc finger protein 639)
- ZNF804A (zinc finger protein 804A)
